# CPC005 HCC515 6H-quinacrine dihydrochloride dihydrate-10.0

Organism: Homo sapiens
Source: Enrichr library LINCS L1000 Chem Pert
Set type: genes differentially expressed after treatment with a drug or compound
Resource: https://clue.io/

Up-regulated or higher (46):
- CLN5 (CLN5 lysosomal BMP synthase)
- NR2F6 (nuclear receptor subfamily 2 group F member 6)
- CASQ2 (calsequestrin 2)
- RIPOR1 (RHO family interacting cell polarization regulator 1)
- TBL1Y (transducin beta like 1 Y-linked)
- DRD1 (dopamine receptor D1)
- ZSCAN32 (zinc finger and SCAN domain containing 32)
- DTNB (dystrobrevin beta)
- RMC1 (regulator of MON1-CCZ1)
- ST3GAL6 (ST3 beta-galactoside alpha-2,3-sialyltransferase 6)
- AMZ2 (archaelysin family metallopeptidase 2)
- ITGB3 (integrin subunit beta 3)
- LILRB3 (leukocyte immunoglobulin like receptor B3)
- PPFIBP1 (PPFIB scaffold protein 1)
- ID3 (inhibitor of DNA binding 3)
- PEA15 (proliferation and apoptosis adaptor protein 15)
- IREB2 (iron responsive element binding protein 2)
- GNL3L (G protein nucleolar 3 like)
- ASAP2 (ArfGAP with SH3 domain, ankyrin repeat and PH domain 2)
- TANC2 (tetratricopeptide repeat, ankyrin repeat and coiled-coil containing 2)
- AK2 (adenylate kinase 2)
- PNLIPRP2 (pancreatic lipase related protein 2 (gene/pseudogene))
- BMAL1 (basic helix-loop-helix ARNT like 1)
- LHX1 (LIM homeobox 1)
- GMFB (glia maturation factor beta)
- KCND3 (potassium voltage-gated channel subfamily D member 3)
- CYP2E1 (cytochrome P450 family 2 subfamily E member 1)
- CXXC1 (CXXC finger protein 1)
- SMARCD2 (SWI/SNF related BAF chromatin remodeling complex subunit D2)
- LEF1 (lymphoid enhancer binding factor 1)
- PON1 (paraoxonase 1)
- AMT (aminomethyltransferase)
- TP53AIP1 (tumor protein p53 regulated apoptosis inducing protein 1)
- SMARCA4 (SWI/SNF related BAF chromatin remodeling complex subunit ATPase 4)
- CCZ1 (CCZ1 vacuolar protein trafficking and biogenesis associated)
- B9D2 (B9 domain containing 2)
- TBC1D1 (TBC1 domain family member 1)
- KCNJ5 (potassium inwardly rectifying channel subfamily J member 5)
- MLX (MAX dimerization protein MLX)
- CRTAP (cartilage associated protein)
- C2CD5 (C2 calcium dependent domain containing 5)
- PMPCA (peptidase, mitochondrial processing subunit alpha)
- WASHC3 (WASH complex subunit 3)
- TALDO1 (transaldolase 1)
- HTR5A (5-hydroxytryptamine receptor 5A)
- KLF3-AS1 (KLF3 antisense RNA 1)

Down-regulated or lower (100):
ATP2A3, CCDC33, DIAPH2-AS1, BICD2, ZNF79, CACNA1I, DPYSL3, DCPS, BZW1, PRKAR1A, CAPNS1, ZNF586, AQP1, NPFFR1, ARFRP1, CALU, RPP38, PPP2R5B, TRMT5, FAIM, JPT2, CCL5, PPAT, IGL, CREBZF,
DNAJC4, RANBP9, ADAMTS7, AURKA, DVL3, GPC4, SMNDC1, DTX3, ADH5, COX7B, AMDHD2, PSMC6, ELN, ADRA2A, HHEX, ERAP1, CREBBP, DGCR11, ZNF10, PVRIG, ATP5MJ, EIF1AX, EDNRB, ARID1A, CHD7,
KLF9, SYDE1, DHRS2, FMO2, HOMER2, CCDC40, CEP85, ASPN, CSH1, CCND3, ZNF783, RAB3GAP1, DPYSL4, PCNX1, BCLAF1, USP6NL, COPZ2, DDX31, BICD1, CHD8, CLDN7, COL8A1, CASP10, DOCK6, COX7A2,
CTF1, MTDH, CCHCR1, EIF4A1, GEMIN8, KRT8P12, ZNF787, ARHGEF6, ZNHIT2, CLIP1, ATF7IP, ICAM1, PTK2B, DENR, PUM2, ACO2, ARID5B, ZNHIT3, EID1, PHKB, ZNHIT6, MELK, CASP1, IPO13, GNG11
